CPC014 PC3 6H-bl-073-10.0
Homo sapiens, Enrichr library LINCS L1000 Chem Pert

Set type: genes differentially expressed after treatment with a drug or compound
Resource: https://clue.io/

Up-regulated or higher (46):
NOX4 HLA-DRA VEGFA DR1 MSX1 BAG3 DLEC1 PLPBP PPP1R7 NCAPD2 DUSP6 HUS1 NR0B2 WDR7 KCNMA1 ITGB3BP COPS8 MPZL1 SEC23A PTMA TMEM230 PIGF GNG5 SHTN1 NPRL3
TBC1D1 CTSE HUNK DHRS3 GABPB1 HMOX1 COPS7B HTR5A CAPN10 DNM1L APMAP PATZ1 GJB3 DNMT1 JADE2 ZNF329 CALU NFKBIB SOS2 TAF6 YME1L1

Down-regulated or lower (41):
GPAA1, NRP1, KDSR, IFNA2, ARMC9, CDH4, CAPNS1, CLDN7, BEND5, SGF29, ADGRB1, BMP8B, SKIC2, ELK4, ADGRE5, DHRS12, CDC5L, GDPD5, HNRNPH2, ZXDC, ARHGAP35, ZWILCH, ARHGAP15, ARHGAP33, CREM,
EN1, ASMT, COL19A1, CLDN18, AKR1C1, ZSCAN2, FOXG1, EVA1B, CDC42BPA, BAHD1, FN1, AKAP13, DSP, AHNAK, GAR1, ZSCAN18
